Bentamapimod_COLO 205
Homo sapiens, Harmonizome dataset Tahoe Therapeutics Tahoe 100M Perturbation Atlas

Bentamapimod perturbation in COLO 205 cell line (Tahoe Therapeutics)

Set type: drug perturbation
Association: gene-drug perturbation associations by differential expression of gene following drug perturbation
Measurement: gene expression by RNA-seq

Increased expression (100):
- GCLC (glutamate-cysteine ligase catalytic subunit)
- SMAD3 (SMAD family member 3)
- EXT1 (exostosin glycosyltransferase 1)
- AKAP13 (A-kinase anchoring protein 13)
- LCN2 (lipocalin 2)
- MACC1 (MET transcriptional regulator MACC1)
- SPTBN1 (spectrin beta, non-erythrocytic 1)
- LMO7 (LIM domain 7)
- SIPA1L2 (signal induced proliferation associated 1 like 2)
- TJP1 (tight junction protein 1)
- MYO1E (myosin IE)
- HSP90AA1 (heat shock protein 90 alpha family class A member 1)
- NCKAP5 (NCK associated protein 5)
- LRCH1 (leucine rich repeats and calponin homology domain containing 1)
- DST (dystonin)
- MCU (mitochondrial calcium uniporter)
- ELOF1 (elongation factor 1)
- HIVEP2 (HIVEP zinc finger 2)
- MAP3K5 (mitogen-activated protein kinase kinase kinase 5)
- DPP4 (dipeptidyl peptidase 4)
- GULP1 (GULP PTB domain containing engulfment adaptor 1)
- LIMA1 (LIM domain and actin binding 1)
- RPL23 (ribosomal protein L23)
- LPP (LIM domain containing preferred translocation partner in lipoma)
- CTNNA1 (catenin alpha 1)
- ASPH (aspartate beta-hydroxylase)
- FZR1 (fizzy and cell division cycle 20 related 1)
- MYO5B (myosin VB)
- ATXN1 (ataxin 1)
- PDZD8 (PDZ domain containing 8)
- DSCAM (DS cell adhesion molecule)
- RBM47 (RNA binding motif protein 47)
- ALCAM (activated leukocyte cell adhesion molecule)
- SIK3 (SIK family kinase 3)
- EIF3A (eukaryotic translation initiation factor 3 subunit A)
- HKDC1 (hexokinase domain containing 1)
- RABGAP1L (RAB GTPase activating protein 1 like)
- NEBL (nebulette)
- RFX3 (regulatory factor X3)
- PERP (p53 apoptosis effector related to PMP22)
- IMMP2L (inner mitochondrial membrane peptidase subunit 2)
- CRIM1 (cysteine rich transmembrane BMP regulator 1)
- DIP2B (DIP2 acetate--CoA ligase B (putative))
- MBNL1 (muscleblind like splicing regulator 1)
- TRIM2 (tripartite motif containing 2)
- ETV6 (ETS variant transcription factor 6)
- MBNL2 (muscleblind like splicing regulator 2)
- HSP90AB1 (heat shock protein 90 alpha family class B member 1)
- TRERF1 (transcriptional regulating factor 1)
- WWOX (WW domain containing oxidoreductase)
- YAP1 (Yes1 associated transcriptional regulator)
- EXPH5 (exophilin 5)
- SFTPA2 (surfactant protein A2)
- CDHR2 (cadherin related family member 2)
- SNX29 (sorting nexin 29)
- NAALADL2 (N-acetylated alpha-linked acidic dipeptidase like 2)
- ERN1 (endoplasmic reticulum to nucleus signaling 1)
- DCBLD2 (discoidin, CUB and LCCL domain containing 2)
- FHL2 (four and a half LIM domains 2)
- SMYD3 (SET and MYND domain containing 3)
- RAPGEF2 (Rap guanine nucleotide exchange factor 2)
- LURAP1L (leucine rich adaptor protein 1 like)
- ITGB8 (integrin subunit beta 8)
- VWA8 (von Willebrand factor A domain containing 8)
- KLF6 (KLF transcription factor 6)
- SLK (STE20 like kinase)
- TMEM65 (transmembrane protein 65)
- PLCB1 (phospholipase C beta 1)
- RIPK2 (receptor interacting serine/threonine kinase 2)
- EIF4G2 (eukaryotic translation initiation factor 4 gamma 2)
- TMC5 (transmembrane channel like 5)
- MAN1A1 (mannosidase alpha class 1A member 1)
- OCLN (occludin)
- CLOCK (clock circadian regulator)
- HSPD1 (heat shock protein family D (Hsp60) member 1)
- PUM1 (pumilio RNA binding family member 1)
- DUSP10 (dual specificity phosphatase 10)
- RND3 (Rho family GTPase 3)
- ZC3H13 (zinc finger CCCH-type containing 13)
- PPP1R15A (protein phosphatase 1 regulatory subunit 15A)
- ITGA2 (integrin subunit alpha 2)
- IGF2BP2 (insulin like growth factor 2 mRNA binding protein 2)
- FTL (ferritin light chain)
- EREG (epiregulin)
- TOX3 (TOX high mobility group box family member 3)
- LUC7L3 (LUC7 like 3 pre-mRNA splicing factor)
- RPL7L1 (ribosomal protein L7 like 1)
- PITPNC1 (phosphatidylinositol transfer protein cytoplasmic 1)
- NCEH1 (neutral cholesterol ester hydrolase 1)
- USP54 (ubiquitin specific peptidase 54)
- B4GALT5 (beta-1,4-galactosyltransferase 5)
- HUWE1 (HECT, UBA and WWE domain containing E3 ubiquitin protein ligase 1)
- DUSP16 (dual specificity phosphatase 16)
- UBAP1 (ubiquitin associated protein 1)
- ARHGAP42 (Rho GTPase activating protein 42)
- RPS12 (ribosomal protein S12)
- SLC7A1 (solute carrier family 7 member 1)
- CDH17 (cadherin 17)
- EPCAM (epithelial cell adhesion molecule)
- ARL15 (ARF like GTPase 15)

Decreased expression (100):
HSP90B1, LYZ, FNDC3B, ZMYND8, TPT1, GAPDH, NDRG1, TXNIP, HSPA5, GMDS, P4HA1, H1-0, EGLN3, BTBD9, SCD, EPSTI1, ZKSCAN1, PLA2G2A, NPSR1, PDIA3, NT5C3A, STS, PGK1, PKM, ERO1A,
PRKCA, EGR1, ATP1B1, LAMA4, PTMA, ARHGAP26, SSH2, HLA-B, PHLDA1, CHST11, ATP2C2, IGFBP3, UBC, CANX, UBR2, ERRFI1, MAML2, GOLGB1, IRF1, N4BP2L2, DSCAML1, ITGA6, FOS, PCK1, GNPDA1,
DDX60, ABHD2, MXD1, AHI1, UFM1, SQSTM1, GFPT1, LOC112694756, PLSCR2, FNDC3A, SNTB1, WDR45B, RNF149, ANXA2, TMPRSS4, FUT8, CYP3A5, CCNL1, SREBF2, STAT1, HCN1, TM4SF1, GBE1, COPB2, PABPC1,
SDCBP2, HLA-E, CDCP1, AREG, ACBD3, TNS4, SDC4, GPRC5A, RBM39, ESYT2, B3GALT5, CPEB4, ZMYM2, ARHGAP32, SPDYA, MCL1, KRT19, EZR, PTGR1, TMEM123, ASH1L, TFRC, POLR2A, TSHZ2, TM4SF19
